Organism: Homo sapiens
Source: Harmonizome dataset Tahoe Therapeutics Tahoe 100M Perturbation Atlas
Set type: drug perturbation
Association: gene-drug perturbation associations by differential expression of gene following drug perturbation
Measurement: gene expression by RNA-seq

Increased expression (100):
HSP90B1, HSP90AB1, ENO1, FNDC3B, SPTBN1, CALR, ZCCHC7, NPM1, DNAJC5, WARS1, FTL, SPAG9, HSP90AA1, CTNND1, PABPC1, MED13L, EEF2, RRBP1, TPT1, AOPEP, RPLP0, LPP, ASAP2, PGK1, PRRC2B,
ZNF292, PRELID2, DOCK5, GOLGB1, XPO1, PTPN1, TPM4, ERC1, RAB10, NUCKS1, MMAB, HNRNPU, ZC3HAV1, TRIO, CCNI, TXNRD1, FMNL2, P4HA1, ATXN2, HSPD1, RPS3, SLMAP, EIF3A, AHNAK, PKM,
COL8A1, RPS12, EIF1, YWHAZ, KDM3A, LMO7, PRRC2C, PNISR, MKLN1, PDE4B, GOLGA4, BCL2L1, HSPA5, CCNY, NOP58, FOXP1, HNRNPC, EXOC4, CTNNA1, OGA, SVIL, PTMA, ARHGAP32, SOS1, PPP1R12A,
COL6A3, MGAT5, ITGB1, UBR5, PLCB1, STAT1, NAP1L1, NAMPT, SRPK2, FLNB, CNOT2, DSCAM, TPR, PCBP2, HNRNPA2B1, SERPINE1, VMP1, CHD9, SBF2, RBPJ, ZNF207, RPL23, EXT1, PDE10A, ANKHD1

Decreased expression (100):
MYO1E, NDRG1, EFNA5, GRIK1, RORA, FN1, AKAP12, MDGA2, FAM13A, DST, ASPH, DTNA, PRKCA, TIMP3, ATXN1, NPEPPS, PTPN12, MAML2, CUX1, SNX14, SEPTIN9, BPTF, PCBP3, HMGA2, GPR75-ASB3,
FNDC3A, PDE4D, NPAS2, PPP1R10, NKD1, SRGAP1, MAGI2, PTPRM, RABGEF1, P4HB, HERC4, MYOF, SEC31A, PSD3, FMN1, ADAMTS6, IGF2BP2, NUFIP2, SGIP1, NRG1, PPFIBP1, CD55, ADARB2, TBC1D5, NFAT5,
TBC1D22A, NBEAL1, NT5C2, RNF213, NF1, SMYD3, COL1A1, DCBLD2, PTPRN2, NHSL1, NAV2, TNNC1, MAML3, FBXW7, SLC38A1, COG5, PALM2AKAP2, CD44, THSD4, CMIP, KDELR2, RALGAPA2, CAMK2D, DDX1, LRRFIP1,
PDLIM5, WASF2, ROCK2, RBM39, GPC6, YME1L1, NSMCE2, RAB7A, CSNK1A1, LRBA, MYCBP2, ASH1L, AKAP13, ZEB2, BABAM2, GRB10, ERC2, ROBO1, CLTC, RICTOR, MBD5, AKT3, EGR1, CSGALNACT1, HILPDA

Gene set: Omeprazole_NCI-H596
Omeprazole perturbation in NCI-H596 cell line (Tahoe Therapeutics)
